TCF7L1 (DataSet_03_267)
Homo sapiens, KnockTF

Method: differential expression after knockdown or knockout of a transcription factor or cofactor; direction is not given

Most changed genes, in the source's order (500):
MIR10B, FRG2C, TCF7L1, SNORD115-14, DACT1, NODAL, MIR124-1, FAT4, SMARCA2, IAPP, FST, LPAR6, ZNF847P, CLC, DLEU2L, PSG2, THBS2, ABHD12B, MEIS2, SNORD115-21, RPRM, SPRR2B, OR5K2, IFNA10, SNORD115-3,
CEACAM1, CYP4Z2P, MIR520C, UGT2B17, MIR520B, OR2T4, HHLA1, MIR301A, GYPB, SNORD115-23, LIPN, TXNDC8, LMO3, ST18, OR4K15, OR10K2, OR8D4, DUSP10, SLAMF6, GRPR, BNC1, SLCO4C1, IL26, MBD3L1, MIR517C,
TMPRSS11E, ANGPTL5, ANKRD7, SNORD115-8, IL18, JAKMIP2, AIF1, THRB, TMEM14A, CMKLR1, CFHR2, CC2D2B, NR5A2, SLCO1B3, SMYD2, EBF2, REP15, PGA3, DCAF8L2, SNORD45B, TNFAIP6, RASGRP3, TFAP2D, PIH1D2, MIR142,
EFHC2, PRAMEF2, TTC23L, SULF1, LRRTM1, UBTFL1, GCNT4, STOX2, DGKK, OR4N3P, F13B, GPR50, TMEM100, ASB9, IFNA21, OR10J5, DGKB, CDK6, OR1D2, OR10A6, BMP4, LIPF, OR13C2, STAP1, OR5AK2,
TMEM59L, ZBBX, LRRC17, SALL3, SATB2, LMOD3, PBOV1, OR13C3, ST8SIA5, C1orf146, HEY2, MIR106A, IL1RAPL1, SLC39A8, LIX1, HBB, NTS, HSFY1, ZNF257, MIR124-3, RBM44, ADGRL4, RASGRF2, TDO2, SUCNR1,
HLA-DRA, ANGPT1, TNFRSF17, RBMXL3, OR2T27, CCL4, MIR148A, GABRP, RGMB, ZNF705A, MCC, MGAT4C, PDE1B, AK5, TM4SF20, PTTG3P, PSG3, MIR181A1, CDH9, CAMK2N1, PDE1C, MIR96, BTN3A2, MIR320C1, TMEM130,
MIR24-1, ZNF846, PHLDB2, REG1CP, SPINK14, OR5T1, TNMD, SPINT4, TAC3, WNT8A, AKR1C4, OR2T29, MIR509-1, RUNDC3A, ANXA13, SRL, ANO1, IFNE, LRFN5, SLC40A1, SNORD115-34, IDO2, TP53TG3B, ARL11, TAS2R16,
LYZL2, VN1R4, CYP2F1, CST8, EFEMP1, RHCE, RAD9B, GPC6, HAVCR1, MIR516B2, SLC2A2, TAS2R41, MIR136, C9orf152, ANKRD30B, REDIC1, P2RY14, GLIPR2, UGT2B10, CST9, VCAN, SYT4, OR52I2, CCDC54, FKBP6,
LINC02913, AKR1B10, GSTO1, PLEKHA2, KLHL4, SNORD114-26, FERMT1, SLCO5A1, SLC16A12, ACOXL, DNER, CYSLTR2, OR2T8, TAS2R7, KCNA2, ODAD3, C9orf57, MAP7D2, TERB1, DEFB104B, OR12D2, KCNJ13, TPTE, FBXW10, DSEL,
KRTAP8-1, SLFN13, TRAT1, COL1A1, LMO7, CRABP2, MMP8, FOXB1, PCDH18, LHX4, SNAI2, CABP1, DPPA3, SPIN2A, BRDT, AKAP14, MIR299, GJB7, GLIPR1L1, DDX3Y, HTR3A, ZNF248, CCDC80, ADAMTS16, SYCP2,
MTM1, PGCKA1, KRT75, SPARCL1, NR3C1, TRPS1, OR8K3, OR2B2, NFE2L3, POU3F1, HORMAD2, TARP, UPK1A, STEAP1, LRP4, MIR216A, PLA2G10, LCTL, MIR15B, PXT1, SFRP4, TSPAN18, ADH1B, NEUROD1, SULT1C2,
CCNE2, ICAM1, PTH, OR8H1, MIR29A, PROX1, OR14A16, SNORD115-6, GSTA5, PCDH9, LIPK, CPA6, MIR30D, SNORD115-32, ZNF717, ROCK1P1, CDA, DDX60L, DOCK8-AS1, LIMCH1, NAT2, CACNA2D1, OR1S1, SNORA38B, TTLL6,
SULT1A2, TINAG, OR5H6, SNORD115-48, MIR331, P2RY10, MFNG, LRAT, STMN3, CXCL16, FOS, ITGB5, HMGCLL1, ALDH3A2, OR7E24, TMC1, C16orf89, SYTL5, EEF1A2, ETV5, SLC1A7, OR6C65, LRIT2, ARHGDIB, CA5A,
PAPSS2, OTC, COX6B2, RAD21L1, RAB9A, OR8B3, SCARNA14, PLEKHG7, KRT35, OR2D3, SPEM1, KRTAP19-6, MMP2, FGL1, C2orf78, CAPNS2, OR5M11, EPCIP-AS1, LRRC10, FNDC7, TIMP4, ASAP2, ENOX1, FLG2, MIR30A,
CYP4X1, KLK1, OR8J3, EFNB2, REPS2, SULT1C4, CA2, NPPA, CHGB, SHISA3, MPPED2, OR8U3, SLC18A1, FMO1, BGN, CDH6, CALCRL, MAGEA11, PHEX, FMO6P, CAV1, NEUROD6, INPP4B, GABPB2, CNTNAP2,
ITGB6, H1-1, MAP6, VWA5A, CYP2C8, KRTAP9-1, ZNF611, OR5M1, SERPINF1, PPP1R3B, CD48, FAM180A, DCLK1, MIR133A1, EFCAB10, CLIC5, OR2T10, H19, FBN2, MIRLET7A2, SNORD20, NPY1R, OR5K4, OPTC, CNRIP1,
IFNA14, GLB1L3, DEPDC4, GLT8D2, TMEM26, AUTS2, C1QTNF9, HINT3, PID1, WDR17, TMEM63A, OR52H1, ITGBL1, SLFN12, NAV3, SMAD7, GIMAP2, FOXA2, VMO1, TMEM145, SPDYE7P, GC, CNTFR, FAM114A1, ADAMTS9,
PIK3C2G, PYGM, SYP, CACHD1, FGFBP2, GZMK, OR6K6, SEMA5B, OR4S2, CLIC6, SLC16A14, CSN1S1, FCGR2A, MIRLET7F2, CORO1A, PKDCC, SPRR2D, SYCP3, CDK14, GRIA3, TMPRSS15, CYP1B1, OR2T6, SERPINB8, IL38,
PLLP, LRP2, IGFL2, LRRC55, SNORD115-37, ARMC2, RAMP2, HP, DLL3, SERPINB5, MYOCD, OR13G1, MYCNOS, DEFB116, H2AC14, MEIG1, RFPL3, CCDC148, SNORA70B, MIR487A, ZNF814, OTX2, EVI2A, MYH4, SEZ6,
CASP14, KCNIP4, FAT3, IMPG2, BBOX1, LAMB1, ZSWIM2, PPEF2, DTWD2, DMRT3, DSG3, PSTPIP2, VSIG4, KMO, NAV2, DOK5, TPD52L3, IRX2, GRIK3, BPY2B, UPK3B, GPR20, ENPP6, FGD5, IL13RA2
